Organism: Homo sapiens
Source: Harmonizome dataset CMAP Signatures of Differentially Expressed Genes for Small Molecules
Set type: small molecule perturbation
Association: gene-small molecule associations by differential expression of gene following small molecule perturbation
Measurement: gene expression by microarray

Increased expression (96):
PRKCA, NUDT2, FLNC, KDELR3, TPT1, SELENOW, MICALL2, PPRC1, GJB3, B4GALT1, RABEP2, RPS11, MOCS2, LPCAT4, CENPI, DST, TNFRSF13B, TNFSF13, PDE1C, UBL3, MAPK3, TRIM21, BFAR, SLC24A2, PLCG1,
LOC202181, ZIM2, MYC, GRB7, STAP2, NCR2, DGAT1, KIR2DS1, ELAC2, FKBP9, RLBP1, ZNRF4, FCAR, APAF1, GALR3, ZNF701, AKAP7, PRRC2B, SMARCA4, VILL, TRAPPC9, KDM5A, CYP2A6, USF2, TPMT,
ADGRA3, SOAT1, CRIPT, S100A8, FANCF, LOC399491, DUS2, ADGRL1, SH3BP2, CSF1, PIM2, PLCB2, SLC19A1, HECTD3, PIGV, F3, SNX27, TRMT61A, CCDC40, C2CD2L, ARHGEF11, FAS, OLFML2A, IL9R, SSH3,
SIGLEC1, BMP7, CS, OVGP1, GPR32, ZC3H13, MRTFA, SUGP1, DRG2, PIN4, DEAF1, MSH3, RIMS3, EDC3, KCNN1, SPN, DDX42, ENC1, COL8A2, CHAF1A, DPH2

Decreased expression (98):
ACP2 AIDA ALPK1 ANKHD1 APBB3 ASB8 ATAD5 ATF3 ATP11B BRPF1 CCDC47 CCL2 CDC37 CDK5RAP2 CDK8 CEP85 CHAC1 CLDN15 CRTAP CRYZL1 DCTN4 DMXL1 DNA2 DNAJA4 DPYD
ECHDC2 EIF2AK3 EMD ERCC3 FAM222B GAB2 GIN1 GOT1 GPS1 GSTCD GTF2A2 HAL HDAC4 IL10RB IL17RA IL4R IMPACT IP6K1 KCTD15 KPNA4 LACTB2 LEMD3 LRCH3 MANBA MAP2K1
MAPK12 MED15 MED4 MGAM MIS12 MOAP1 MUTYH NADSYN1 NSUN3 OSGEPL1 P2RY2 PAQR3 PELI2 PFKFB3 PGS1 PIK3C2B POLG2 PSAT1 PUDP PWP2 RASSF1 RPAP1 RPL23AP32 SDF2L1 SERINC1
SLC25A28 SLC25A40 SLC9A8 SNAP29 STAM STK39 SUN2 SUV39H1 SYNE3 TIMM10B TMBIM4 TOMM34 TOPBP1 TRAPPC11 TRNAU1AP TTC1 TTC4 TUBA1A UBE3C XRCC1 ZNF212 ZNF267 ZNF84

Gene list: tremorine-1579
